CELF2
Homo sapiens, Harmonizome dataset CM4AI KOLF21J CRISPRi Gene Perturbation Atlas

CUGBP, Elav-like family member 2. Members of the CELF/BRUNOL protein family contain two N-terminal RNA recognition motif (RRM) domains, one C-terminal RRM domain, and a divergent segment of 160-230 aa between the second and third RRM domains. Members of this protein family regulate pre-mRNA alternative splicing and may also be involved in mRNA editing, and translation. Alternative splicing results in multiple transcript variants encoding different isoforms. [provided by RefSeq, Jul 2008] (NCBI Entrez Gene Database, 10659)

Set type: gene perturbation
Association: gene-gene perturbation associations by differential expression of gene A following perturbation of gene B
Measurement: gene expression by RNA-seq

Increased expression (275):
GNLY PLGLB1 VAMP8 NUTM2F CPB2 TBC1D3L PFKFB1 ANXA9 NACA2 PIWIL1 CLDN9 NIPSNAP3B GRIN3B EDN3 GUCY2F CATSPERT NLRP14 CHD5 CCDC42 TAGLN KCNA7 TBC1D26 IRF5 CRX KDM3A
HPCAL4 NKAPL BSND PCYOX1 UCP1 MYBPHL AKR7L FAM167A FAM167B SELPLG KLHL35 CLEC12A CST11 PATZ1 PDE6A SIX6 NEXN VWA5B2 AKR1C2 MUC1 GABRA6 GABRA4 LYNX1 OTUD6A BIRC3
POSTN TDRD6 TMEM71 OR51L1 NRGN OCSTAMP S100A2 ADH1A XCL1 CSTL1 IER5 HGD GLYAT NOD2 KHDC3L TNFSF14 C8orf48 SGPP2 VSTM2A AP1M2 LRRC56 FFAR4 TMEM121 LOC124906892 ACER1
PLN DNAAF1 TMPRSS6 TMPRSS3 ASB9 DOK7 XKR3 ZNF441 GPR37L1 GATA6 LEKR1 KL VN1R2 ROPN1B LOC107986837 LRTM3 SPAAR DYNLT5 MINDY4B CFAP276 UBE2L5 DUSP29 H2AC6 ALPG STYXL2
GBP6 GBP3 PRDM7 ROPN1 WNT9B NPIPB9 NR1I3 GOLGA6L4 IL31RA HPR AMBP TRIM60 TEX101 MIA LTBP4 CFAP99 RHOXF2 ATP13A5 SCRT2 TFEC GDF6 PABPC1L2A FGFBP1 S100P CCR7
LECT2 C1QTNF9 C1QL2 APOBEC4 SLAMF1 SH3TC2 GZMK GZMM ZNF98 GPER1 ERICH3 CSTA CST7 GPR12 SYNE3 KLHL6 BTNL2 ADAMDEC1 DGCR6 ERICH6B WFDC6 MR1 KCNK3 SMIM23 ALOX15B
WDFY4 PRSS55 TCF21 GPR50 KPNA7 CIDEA SVIP ACADVL MORC2 TMEM108 CLEC4D NBAS VWA3B NYX LGALS14 SLC25A34 TPD52L2 SERPINB2 GJB6 CXorf49C TTC29 TEX26 TRIML1 GJC2 LRRC25
MYH7B LYPD5 ISLR KCNN4 KLK7 STIM1 CALR3 PRR35 ART4 EPOR GSTA1 CRHBP ERH RIIAD1 GPR149 MNX1 MYO1A LGALS9 IRX4 GPD1 CLNK SLC39A12 DDX51 MPL OXT
ISLR2 CPLX4 GPR78 GRM6 SLC10A5 POLE2 CYP4A22 NPR2 CFAP54 WFDC13 ETV2 ASGR1 NKPD1 CRYGN TMEM156 LRRC38 CD34 HBM MUC20 MMP3 ATP6V0D1 GH1 AMER3 EPO CARD6
NCKAP5 TREML1 PF4V1 DKK2 PPP1R3G PRRX1 TTC36 BCAP29 MCTP1 RPL12 KIAA1549 CEP15 COLEC12 PLPP2 SLC35E3 CATSPERQ ZBTB48 MAP3K5 ZNF146 ACVR2B HLA-DOB ADCK1 PPP1R11 SMIM13 SERPINB6
DARS2 ANO4 RFC2 DNHD1 LEO1 SMUG1 THAP9 RHOH CDK9 TOR3A KIAA0825 RMC1 EPHA6 MIEF1 ZNRF2 NFU1 METTL9 ACTC1 SLC68A1 SPATA13 PNPLA4 CCDC28A ATP2C2 CD2AP SELENOH

Decreased expression (137):
HSBP1L1, KRTDAP, BMF, MEIS1, NPPC, CCNYL1, TMEM68, C2orf92, SH2D5, TMEM215, FAM90A1, CACNA1I, RAP2B, AADACL3, EDEM1, VAMP7, FBLN5, TLDC2, IL18R1, RNF32, GMPR2, ETV3, CYP27B1, RASSF9, PTCD3,
HYDIN, VSTM2B, ATXN7, SUV39H2, MPPED1, HSH2D, DOK5, WNT16, KCNQ4, BEND5, CCDC196, SLC67A1, LOC114841035, MRPL38, MRPL30, STYK1, SLC16A11, CELF2, SACK1E, YTHDC2, MVP, ELF4, COX6B2, BBS5, SP140,
SLC60A1, SERPINA5, KPNA3, TTYH1, BCL2L12, NT5C1B, PNO1, DNAH10, C11orf96, IP6K3, TP63, CLEC4G, TRIM52, TMSB4X, TMEFF2, DCTN4, VMAC, CLPSL1, TSPAN16, APOH, DDIT3, CCDC177, PARG, BATF2, S100A14,
LDLRAD2, EEF2KMT, EPSTI1, CLPSL2, KIAA1614, PEX6, EIF4A3, TIMCC, DGKA, FCF1, PDZD2, MXI1, PLD6, SSH3, CUL2, EIF3J, ADAR, AQR, TMCC1, BAG3, EIF2A, CPLX2, SNAPC4, SDF2, KDM8,
ADAM19, ZNF607, KATNB1, MAP2K7, XRN2, PAM16, PLA2G3, KLK8, PRDM4, HSPA1A, AP1G2, TRIM21, PYY, RPS6KB1, GALNT6, MTX2, ACTA2, C2orf72, CCDC184, IGDCC3, VSTM2L, FLRT3, UTP20, ARHGAP9, EBF3,
PRRT1, TNFRSF18, PADI3, LMBR1L, CTNND1, TRPM7, TIMM22, CACNG8, SEMA4D, ART5, RRN3, ACAD11
